# Phenacemide-400 mg/kg in CMC-Rat-Heart-3d

Organism: Rattus norvegicus
Source: Enrichr library DrugMatrix
Set type: genes differentially expressed in rat or human cells and tissues after a compound
Resource: https://ntp.niehs.nih.gov/drugmatrix/

Up-regulated or higher (277):
Abra, Adamts1, Adora3, Adprhl1, Adprs, Auh, Aifm1, Aldh6a1, Anp32a, Aoc3, Apoo, Aqp7, Armc10, Asic3, Atf3, Atp5f1a, Atp5mc1, Atp5mc3, Atp5pb, Atp5po, Baat, Bach1, Banf1, Bcas2, Bmpr2,
C1qbp, C1qc, Calm3, Capn15, Card19, Cav1, Cavin1, Cavin3, Cblb, Ccdc47, Ccl2, Ccng1, Ccnt2, Cd36, Cd63, Cdc42, Cdc42ep4, Cdh13, Cdk19, Cdkn1a, Cebpd, Cfl1, Churc1, Ciapin1, Cisd1,
Clcn1, Clic2, Clp1, Clpx, Clu, Col4a1, Col5a1, Col6a1, Col6a3, Cox8b, Cpd, Cpne3, Creg1, Cryab, Csde1, Csrp3, Ctss, Cycs, Cyp26b1, Cyp4b1, Dab2ip, Dapk1, Ddc, Ddx27, Ddx6,
Dnajb6, Dnajb9, Dusp2, Dusp7, Eef1b2, Eef1g, Egln1, Ehd1, Eif5, Emc6, Enc1, Esd, Etf1, Fam107a, Fam162a, Fam174a, Fech, Fgl2, Fh, Fhl1, Fhl2, Fkbp1a, Fkbp5, Fmc1, Foxa3,
Furin, Gadd45a, Galnt2, Gatad2b, Gbe1, Gda, Ghdc, Gldc, Glod5, Glul, Gpcpd1, Gpihbp1, Grpel1, Hacd2, Hadhb, Hal, Hmga2, Hmox1, Hrg, Hspb6, Id1, Id3, Ifngr1, Igfbp3, Immt,
Inhbe, Isg20l1, Itm2c, Ivns1abp, Kansl2, Kcnk3, Klf9, Pnp, Kmt5c, Lamp1, Lamtor2, Lmcd1, Lmod2, LOC120101643, LOC690109, Ltbp4, Lyve1, Mag, Map2k5, Mcrip2, Med1, Mfge8, Mgat3, Mgp, Mrpl15,
Mrpl43, Mrps12, Mrps24, Mrps5, Msl2, Mxd4, Mypn, Ndufa3, Ndufa5, Ndufaf8, Ndufb11, Ndufs7, Nlgn2, Oxr1, Pabir1, Palm2akap2, Pcbp1, Pdk4, Pdlim5, Pdp1, Pecr, Penk, Perp, Pgap6, Plekha1,
Pnpla2, Podxl, Pola2, Polr2c, Popdc2, Ppa1, Ppm1a, Ppp1ca, Ppp1r3c, Ppp2ca, Ppp4r3a, Prdx2, Psma1, Psma6, Psmd2, Psmd6, Ptpn11, Qki, Rab4a, Rac1, Rai14, Ramp2, Rapgef5, Resf1, Retsat,
RGD1561181, Rheb, Rnf10, Rnf114, Rock2, Rpl23, Rpl6, Rps10, Rraga, RT1-Da, Rtl8a, Rtn1, S100b, Schip1, Scn4a, Scn7a, Sdhb, Sdhd, Sertad2, Sesn1, Sf3b2, Slc16a1, Slc25a3, Slc25a4, Slc4a1ap,
Slc6a18, Slc7a6, Slc7a9, Snw1, Snx3, Sod1, Sox18, Sptbn1, Srgn, Stat3, Stmp1, Suclg1, Sult1a1, Dst, Sumo3, Tacr1, Tagln2, Tcf4, Tcp1, Tcp11l2, Tgm2, Thada, Timm17a, Timm21, Timm23,
Timm8a1, Timp4, Tln2, Tmed10, Tmem147, Tnfrsf12a, Tnrc6a, Tns1, Tob2, Tpm4, Tprg1l, Tpt1, Trnt1, Tsc22d4, Txn1, Txnip, Ube2b, Ube2f, Ucp2, Utp3, Vamp2, Vdac3, Vps51, Wbp2, Xirp1,
Ybx3, Zfx

Down-regulated or lower (323):
Gja1, Echdc2, Acadl, Slc4a3, Bzw2, Nit2, Acsl1, Chrna1, Atp5f1c, Ndufb5, Gclm, Sh3bgr, Uqcrc2, Trak1, Hmgn3, Ctsh, Alkbh3, Tmpo, Nme2, Xpo7, Rps19, Msh2, Tuba1b, Rbbp7, Fth1,
Ndufs6, Csrp1, Alas1, Gstp1, Rps8, Map4k3, Swi5, G0s2, Pdk1, Alas2, Camk1, Rpl12, Sorbs1, Arhgap18, Zfand6, Vim, Lamb2, Cops6, Bckdhb, Rhoa, Ldhal1, Dnajc15, Selenof, Pfkm, Samm50,
Dhrs1, Depp1, Tln1, Luc7l2, Rrad, Unc5a, Mrps9, Micos10, Prph, Tmem184b, Stn1, Lhfpl6, Cdc5l, Arl8b, Sfpq, Strn4, Uba2, Zfp142, Dcn, Mrpl16, Cltc, Hspa8, Macrod1, Dhrs7c, Kgd4,
Tmem38a, Tnni3k, Atp5mc2, Bmal1, Ola1, Smim7, Tnnt2, Srsf5, Dennd2b, Rps11, Rps15, Ipo13, Nek7, Pde4dip, Urod, Emc10, Actn2, Ptgis, Ndufb8, Cited4, Rps6, Mybpc3, Tmem14c, LOC100125365, Nudt3,
Sugp2, Selenop, Cs, Ctbp1, Sccpdh, Pdlim3, Ptp4a3, Tspan12, Timm13, Lrrc4b, RGD1564906, Dsp, Nptn, Arl6ip5, Prkar1a, Bckdk, Fyco1, Hcfc1r1, Cog2, Gstm5, Cggbp1, Psme4, Pdk2, Ergic1, Ivd,
Sec31a, Rps17, Ppif, Acaa2, Slc35f5, Tppp3, Slc38a2, Atp5mf, Ckm, Igfbp5, Phlda1, Polr2f, Pkdcc, Myadm, Fblim1, Lgals1, Decr1, Mmp15, Tpm1, Spop, Tmem41a, Mtmr6, Plcg1, Fam89b, Mlip,
Mrps35, Ankrd10, Ap1s2, Tpd52l1, Zfp36l1, Nr0b2, Mdh1, Rbis, Flna, Dnpep, Yaf2, Nap1l4, Trappc2, Ccdc141, Gnpat, Actr10, Trex1, Crat, Selenow, Doc2g, Ccdc80, Sparc, Kdelr1, Tjp1, Kmt5a,
Ndufb10, Vegfb, Mtus1, Pls3, Acadm, Tep1, Smad5, Dnaaf9, Gmpr, Me3, Pdia3, Nisch, Mpc1, Babam2, Phlda3, Eln, Hk1, Ywhah, LOC685548, Mknk1, Fahd2a, Ucp1, Mavs, Tle5, Psmd12,
Btbd1, Mfn2, Hhatl, Chmp5, Sypl1, Msrb1, Mdh2, Araf, Miga2, Atp1b1, Ndufa10l1, Stk10, Dusp3, Ubr5, Arhgap21, Dctn5, Psme1, Fbxo11, Gpx3, Rpsa, Sulf2, Dyrk2, Pgk1, Phldb1, Myl3,
Dynll1, Lsm5, Rbm39, Tnni3, Eif4e, Rpl39, Eif5b-ps1, Slc12a7, Ints14, Mylk3, Wdr13, Rps20, Cavin2, Coq3, Rpl10a, Ezr, Rps3a, Cpt2, Gypc, Pitpnb, Rb1, Mims1, Akr1a1, Mpst, Tubb5,
Clk4, Kank1, Sln, Rpl29, Uqcrh, Ran, Arap1, Pklr, Acat1, Lix1l, Pln, Psmb3, Cops2, Casq1, Ugp2, St3gal5, Jup, Mccc1, Rtn2, Mrpl41, Nnt, Wsb2, Ntmt1, Obscn, Isca1,
Atp5f1d, Scp2, Dram2, Ankrd13c, Rpl32, Psmb7, Dock9, Acot13, Hadh, C20h6orf136, Cox7b, Rack1, Mrfap1, Casq2, Sts, Rev3l, Ndufv2, Cox6a2, Sdcbp, Myh11, Akt1, Sod2, Nrep, Chchd3, Psma5,
Ibsp, Rpl10, Akr1b1, Pgam1, Acads, Cd74, Hprt1, Fabp4, Tmem223, Pdrg1, Mrps23, Vegfa, Hspb7, Tspan3, Hibadh, Pgm2, Hsf1, Mrpl11, Slain2, Trim35, Prr5l, Ppp1r14c, Selenbp1
